# Up-regulated Genes In Striatum Of 2 Mon HD Q175 Mice Vs Q20 PMID26900923

Organism: Homo sapiens
Source: Enrichr library HDSigDB Human 2021
Set type: gene signatures collected for Huntington's disease research
Resource: https://www.hdinhd.org/

Genes (22):
- AQP1 (aquaporin 1 (Colton blood group))
- TAF4B (TATA-box binding protein associated factor 4b)
- TMEM72 (transmembrane protein 72)
- PTPRH (protein tyrosine phosphatase receptor type H)
- KLHL1 (kelch like family member 1)
- ABCB8 (ATP binding cassette subfamily B member 8)
- SKAP2 (src kinase associated phosphoprotein 2)
- KCNG1 (potassium voltage-gated channel modifier subfamily G member 1)
- HTR2C (5-hydroxytryptamine receptor 2C)
- ABCF2-H2BK1 (ABCF2-H2BK1 readthrough)
- ASL (argininosuccinate lyase)
- STEAP4 (STEAP4 metalloreductase)
- B3GAT1 (beta-1,3-glucuronyltransferase 1)
- CDKL2 (cyclin dependent kinase like 2)
- TNNT2 (troponin T2, cardiac type)
- ABCF2 (ATP binding cassette subfamily F member 2)
- KCNJ13 (potassium inwardly rectifying channel subfamily J member 13)
- GRK4 (G protein-coupled receptor kinase 4)
- B4GALT7 (beta-1,4-galactosyltransferase 7)
- POGLUT2 (protein O-glucosyltransferase 2)
- CNTN6 (contactin 6)
- TTR (transthyretin)

Study: PMID:26900923
